CD80
Homo sapiens, Harmonizome dataset LINCS L1000 CMAP CRISPR Knockout Consensus Signatures

CD80 molecule. The protein encoded by this gene is a membrane receptor that is activated by the binding of CD28 or CTLA-4. The activated protein induces T-cell proliferation and cytokine production. This protein can act as a receptor for adenovirus subgroup B and may play a role in lupus neuropathy. [provided by RefSeq, Aug 2011] (NCBI Entrez Gene Database, 941)

Link: https://ncbi.nlm.nih.gov/gene/941
Set type: gene perturbation
Association: gene-gene associations by differential expression of gene A following perturbation of gene B
Measurement: gene expression by L1000 assay

Increased expression (250):
HSPB1 SLPI LCN2 AQP3 S100A9 S100A8 KYNU S100A7 MGLL PDZK1IP1 IDH2 TFPI NUDT9 SSBP2 KRT13 CRISP3 COG7 PPL SPRR3 PRKAR2B CFB LYPD3 GALNT14 PERP TFPI2
L1CAM BAX AKR1C2 SERPINB3 UCP2 TFRC SLC38A2 CLDN10 TACSTD2 RAB13 TBC1D9 MVP OSMR MSMB MAP7 STAT3 SEZ6L2 SFRP1 MBOAT7 KLK7 FLRT3 PPP1R15A CRABP2 CD74 HMGA1
TBC1D8 MME TMEM45A ROBO1 BLNK TNFAIP3 NCOA3 RFTN1 HLA-F SLC43A3 CSTA UPK1B BID HLA-C ZNF91 DDR2 LAMP3 RNPS1 ETFB BCL11A CD40 SERPINB2 FZD6 H1-0 PITX1
IPO13 CHST1 NPTX2 NTS KLK8 HOMER2 DEFB1 ADAMTS1 CXCL12 SERPINB4 CSRP2 TFAP2C SPRR1A EFNA5 PSCA RHCG CLCA2 NPR1 SNCA TMED9 CXCL1 TGM2 MMP9 CYP1B1 CD82
MREG TNIP1 CLTB KRT23 ELK3 ACAT2 FPGS SGK1 HECA GNPTAB SOD2 PBX3 IFI16 TPM4 FGG MEIS2 OSBPL9 LXN SLC39A8 NR3C1 HLA-B RIPK2 TPD52L1 PPP2R3A PITPNC1
ACP3 CRK CDKN1A G6PD PDZD2 TARBP1 TGFA EPS8L1 RAB3B RND3 DDX11 CSK PPP1R1A ATF3 SCGB2A1 MYBL2 FMO3 OLFML2A CXADR CA12 MAL IL1R1 ZYX VLDLR POLR2I
ITPRID2 EMX2 DHRS3 YBX3 GPNMB KRT6A DSE AKR1C1 PPP4C VNN1 PLIN3 IFITM3 ACP2 MCM2 JAK1 ETS2 EMP2 SPRR1B ATP6V0B ATP2B1 ECM1 RIPK4 ALDOA PELI1 CHAC1
RTN4 ALCAM FADS1 MSMO1 NEU1 CLCA4 WNT5A DUOX1 GNG11 TWF2 NME4 PLEK HIGD2A EEF1A2 DHRS9 GPX3 CBS DUSP1 MSRB1 CTSD TNFSF10 DNAJA3 NPAS2 FXYD2 SASH1
SPINT1 SST ADGRG6 GAL DRAM1 JUP BRD4 LTB NT5DC2 GYPC BEX3 FAIM CP CPE TRIP6 PEA15 BASP1 PIEZO1 SNX13 DHTKD1 BMERB1 PPP1R3C UMOD MEIS1 SDC2
QPRT KCNK3 UBE2L6 WFDC2 INA ERBB3 KLK10 GNAI1 HIP1 BTF3P11 IFRD2 AKR1B10 RNF167 CA2 RSL1D1 PTGES BLVRB GUCY1A1 TAGLN2 RAB11FIP1 HLA-E PLXNB2 MECOM EIF6 CITED2

Decreased expression (249):
ADO EGR2 CD320 TFF3 SERPINA1 MXRA7 IFI6 SCRG1 RNASE1 HEPH IL17RB PLEKHB1 NFATC3 CCNB1 COMP COL5A2 DDAH1 MICAL2 SLC16A1 TXLNA AMIGO2 SOX9 IL13RA2 GFAP MYBPC1
ECI2 SLC26A3 POSTN HMGB3 GOLM1 CTSK ZBTB18 CKS2 FERMT1 ALOX5 GATA6 EFHD1 LGR5 PAN2 SCGB2A2 SFRP4 ITM2A ADIRF ADH5 TSPAN7 APOD GNA11 PSMD10 UGT8 TPSAB1
SYNM PENK DLK1 CLCA1 TSPAN8 ENC1 FBLN1 CDH17 RAMP1 MSX1 TMEM106C FEZ2 MTMR11 TMEM176B TBX3 CH25H CCL4 KRT20 BGN S100B GALNT10 MXRA5 RPS5 FUT8 DPY19L1
PLAAT3 SPINK4 SDHAF3 NAP1L3 LPCAT1 BAG2 EGR3 LGALS4 TUBB2B TKTL1 OLFM4 SDC3 PNMA2 ACAA2 MERTK CHKB EFNB2 GPX2 TYMS ATP8A1 NRN1 FXYD6 AOC1 ARL4A BMP4
AP2B1 MARCKSL1 IGFBP6 RCAN1 PTN AQP4 AGR2 PTCH1 GLA DACT1 SRPX SIRT3 IGF1 KBTBD11 EPCAM VCAM1 RALB ACSL5 COL14A1 FBXO11 CST3 AGT PLS3 S100A10 IQGAP2
DIO2 PAGE4 AOAH SCG5 CYTL1 RPS4Y1 C1QTNF3 JAM3 FMOD FAM169A COL2A1 UGT2B17 SERPINA3 FBN2 ATP6V1D CXCL13 GNLY AKAP7 OGN CRY1 IL11RA ASNS SERPINF1 FABP1 IFI44L
UCHL1 GOLGA8H PTGIS ASPN PCOLCE2 OAS2 COX7A2 RACGAP1 ABCC3 ECM2 CHPT1 NUTF2 TIMP3 PLAT AEBP1 TIPRL PIP5K1B FRZB ZBTB20 MYB CDKN2A LAMP5 PDGFD NDP AREG
MARCHF3 LMO3 ID4 TARDBP ACTR10 ANXA5 EFEMP1 CRISPLD2 GSTA4 CNTNAP2 ALDH1A1 HS3ST1 CX3CR1 ANKRD10 DCLK1 NXT2 UAP1 CD69 SNRNP40 PRDX4 ZCCHC10 TYROBP LRRC59 RIN2 SLC39A14
GOLGA8A ISLR CDKN3 SYNRG PRF1 RBBP4 CDO1 PRDX2 CAPN6 JCHAIN COL11A1 MAOB VSIG4 CCNA2 NUSAP1 ADGRL3 ITGAM C1QA WT1 MGAT2 HBEGF HPGD APOLD1 CXCL14 PTH2R
CBX1 TGFB3 ADAM22 FCER1G C1QB PTGDS PTPRD SYT11 MGST3 POLE2 RELB CDK5RAP3 LY86 CLDND1 CLEC2D GJA1 JAG1 ATP6V0E2 CPA3 LIPG STT3A SLCO2B1 GMFB PPT1
